Organism: Homo sapiens
Source: Enrichr library LINCS L1000 Chem Pert Consensus Sigs
Set type: genes differentially expressed after treatment with a drug or compound
Resource: https://maayanlab.cloud/sigcom-lincs/#/Download

Up-regulated or higher (246):
ADAMDEC1, ADGRG2, ADIPOQ, AIM2, ALDH1A1, ANOS1, ANXA1, ANXA3, ANXA4, AOPEP, APBB2, APIP, ARHGDIB, ARHGEF3, ARMCX2, ARNT2, ASNS, BEX1, BEX3, BEX4, BIRC3, BMP4, BRCA1, BST2, C2CD2,
CA2, CADM1, CAMK2N1, CANT1, CAV1, CCDC86, CCNB2, CD40, CDKN1C, CEACAM1, CHEK1, CHGB, CHI3L1, CHI3L2, CHMP4A, CLC, CLDN1, CLU, COBLL1, COLEC12, CPB1, CPD, CPE, CREB1, CRIP1,
CRK, CSF2RB, CST1, CTSC, CTSE, CX3CL1, CXADR, CXCL1, CXCL10, CXCL11, CXCL13, CXCL14, CXCL5, CXCL6, CXCL9, CYB5R2, CYBRD1, CYP27B1, DAPK1, DENND2D, DHCR24, DHDDS, DKK3, DLC1, DLD,
DNAJB6, DNAJC12, DNM1L, DTL, DUT, EBI3, EFEMP2, EIF5B, ELP1, FABP4, FAM117A, FGFR1, FGFR2, FKBP1B, FKBP4, FNBP1, FNDC3B, FRZB, FXYD3, G0S2, GABRP, GALNT6, GATM, GIMAP6, GPC3,
GPC4, GRIA2, HAUS7, HCLS1, HEY1, HMMR, HTATIP2, ICAM2, ID1, IDO1, IGFBP2, IGFBP5, ISYNA1, ITIH5, ITPKB, JAG1, KAZN, KCNJ16, KCNK3, KCTD14, KIF20A, KIF23, KIF5C, KPNB1, KRT7,
KRT8, L1CAM, LEPROT, LIMA1, LMO2, LPAR1, LPCAT1, LRP4, LTF, LY75, LYN, MDFIC, MERTK, MGLL, MGP, MKI67, MMP7, MRPS16, MRPS2, MSH2, MT1F, MT1G, MT1M, MTUS1, MX2,
MXRA5, MYCN, MYO5C, NACC2, NAV2, NCAPG, NDN, NEDD9, NLRP2, NMI, NOTCH1, NPY1R, NTRK2, NTS, OIP5, OLFM4, ORC6, P2RX4, P3H2, P4HTM, PBX1, PCNA, PDGFD, PDK3, PDK4,
PDLIM4, PEG3, PILRB, PITPNC1, PLEK, PLIN2, PLTP, POU2AF1, PPFIBP2, PRIM1, PRKACB, PRR15L, PSMB9, PTGER4, PTPRZ1, PTX3, QPCT, RAD51AP1, REG1A, RET, RND3, RNF128, ROBO1, RPL39L, RUNX3,
SAMSN1, SCD, SEMA3F, SERPINA1, SERPINA3, SERPINB9, SEZ6L2, SFRP1, SGCE, SIRPA, SLC6A14, SLC7A1, SLCO3A1, SNAP25, SNX11, SNX5, SORBS2, SORL1, SOX9, ST6GAL1, STAT6, STIMATE, STOM, SWAP70, SYNGR2,
SYNPO, TACSTD2, TCEAL9, TCIM, TESC, TFF1, TFF3, TMPRSS3, TNS3, TRIB3, TRIM14, TRIM2, TRIM22, TXNDC9, UCHL1, VCL, VWF, WIPI1, ZNF189, ZNF586, ZSCAN18

Down-regulated or lower (245):
ABCG2 ACADL ACSM3 ACTA1 ACTA2 ACTC1 ADAM12 ADI1 AK1 AKR1C1 AKR1C2 ALCAM ALDH1A2 ALDH1A3 AMACR AMPD1 ANPEP AR ARHGAP22 ATP2A1 ATP6V1F BAALC BAAT BACH2 BAG2
BCHE BIN1 BPIFA1 BTG1 C9 CALHM2 CAPN1 CAPN3 CASP2 CCN5 CCNF CCNI CD200 CD55 CD9 CDH1 CDKN1B CFHR4 CKM CLDN3 CLDN4 CNPY3 CNTNAP2 COG7 COL11A1
COL5A1 COMP COXFA4 CRISP3 CSRP3 CST7 CSTA CTSK CYP2A6 CYP39A1 DCN DES DIO1 DIPK1A DSG1 DSP DUSP1 DYNLRB1 ECI2 ECM1 EIF2S3 EIF3E EMX2 ENC1 ENO3
EPHB2 EPHX1 EPN2 EREG ERGIC3 ESR1 F2RL1 FAM3C FAP FGF7 FLG FOSB GAB2 GAS1 GATA6 GLO1 GMPR GOT1 GPM6A GRB14 GREB1 GRK2 GYS2 HACD1 HAS2
HBS1L HMGCS2 HNRNPL HOMER1 HOXA10 HPGD HRG HSPA8 IFITM3 IKZF1 IL1RN IL7R INPP4B ITGB1BP1 JUNB JUP KLF2 KLHL41 KLK11 KLK13 KLRK1 KRT1 KRT6A LAD1 LAPTM4B
LIF LMNA LSM5 MAD1L1 MAMLD1 MAP4K4 MAP4K5 MB MEF2C MFAP3L MICAL2 MLF1 MLPH MORC3 MXI1 MYB MYH11 MYH3 MYH8 MYL1 MYOF NAT2 NAV3 NKX3-1 NOP53
NPY NR1H2 NT5E NUDT9 NUTF2 OASL OPN3 OXA1L PDE4DIP PDGFRA PDLIM3 PDLIM5 PDP1 PERP PFKL PFN2 PHLDA2 PHTF2 PHYH PI3 PID1 PKIA PLN POPDC3 PPP1R14B
PPP2R5E PPP3CA PRDX1 PRPF39 PRR16 PSD3 PTK7 PXDN RAMP1 REEP5 RGS4 RPL13A RPL14 RPS25 RPS5 S100A10 S100A2 S100A7 SATB2 SCGB1A1 SCGB1D2 SCGB2A1 SCN3A SCNN1A SDC1
SDS SERINC5 SERPINB3 SERPINB4 SERPINF1 SLC10A1 SLC20A1 SLC22A1 SLC25A24 SLC35F2 SLC39A6 SLCO1B1 SMAGP SMPX SPRR2B SRD5A1 SSR3 TBXA2R TCAF1 TDO2 TGFBI THBS1 TIAM1 TMOD1 TMSB15A
TNNC1 TNNC2 TNNI1 TNNT1 TOM1 TTN TUBB UBE2E3 UFC1 UGCG UGDH VDAC1 VEGFA VPREB1 WSB2 WT1 YBX3 YME1L1 ZEB2 ZFPM2

Set: Hexachlorobenzene
